Set: A_CA_04_2009_7dayMOI-10^3_None_GSE37569
Species: Homo sapiens
Database: Harmonizome dataset GEO Signatures of Differentially Expressed Genes for Viral Infections
Study: GSE37569
Link: http://www.ncbi.nlm.nih.gov/geo/query/acc.cgi?acc=GSE37569
Set type: virus perturbation
Association: gene-virus associations by differential expression of gene following viral infection
Measurement: gene expression by microarray

Increased expression (300):
ZIC1 H3C3 CENPO SHISAL2B PDE1B NPLOC4 KATNB1 RFC4 C19orf25 STPG3 NFKBIB PRR3 LYPD5 NUDT17 SCYL2 SLC26A1 PSMD14 KIAA0319L PABPC5 OR10Q1 APEH TNFRSF14 PAH GPHB5 WDR46
LNPEP PUM3 GFER CRELD2 IFITM2 FMNL2 NFAM1 APOL2 TIMM17A TMEM132E CARHSP1 MIF LMAN1 COX5A RRM1 NLRP12 KCNH7 SCGN H2AC14 ACOT9 CRCP VPS53 LCAT AIMP1 NR5A1
DDX27 TMCO4 GLDN RCBTB1 MCM6 DGKI MYBL1 ZDHHC16 B4GALT5 SRA1 ATP6V1D GALNTL5 MTR CHL1 E2F7 KRT12 TMEM126B COL18A1 EIF1AD KRTAP1-3 LSM11 CHRNA7 CHRNA1 KCNK10 H2AC1
STIP1 GMFG PTPRQ MRPL52 DPM2 LMNB2 EPX FAM131C FAR2 AIG1 PSMB1 NCOA3 EXOSC6 SAMD11 HOXC9 SNTG1 FGD3 HOXD3 CALB1 TCP11L1 ARK2N NKX2-6 PPEF1 HMX2 SRRM4
ACSL6 MOCOS ALDH16A1 IL18 ZBTB24 KCNQ2 NEU4 LIX1L PDCD2L UNCX CABS1 NOX1 H1-3 CHRNA9 ERFE CDHR2 ALKBH4 ANKIB1 YKT6 NRG3 IL25 DGKK SCFD2 SCARB2 INCENP
SP9 PI15 LIN28B FKBP2 CHST9 NOSIP TMEM207 RTP4 LRP1 FANCA MCM9 PES1 KCTD20 C6orf120 URB1 PRIM1 PKD2L1 PIN4 NOX3 ETV2 RLN1 MGAT4C ARL13A GLDC PKMYT1
SLC39A11 NKX3-1 CBLN2 CMTM2 CSTA MRPL54 CPNE9 MRPS22 CYP26A1 MRM1 POLD2 ODAPH SLC5A9 C1orf116 KCNS1 TROAP ERI1 PNLIP MRPS16 OR5K1 RPLP0 RBM44 RBM14 IMPA2 ZFAND3
CYP2C8 ZNF593 UTP3 HAND1 GALNT5 ZNF263 MRPL43 SLC10A1 ABHD2 ESD CENPM DHX34 BPIFB4 ZWINT WDR43 CKLF ECE2 OR6C3 MMP21 KMT5A TMA16 ELAVL3 UBE2C BGLAP KIRREL2
GUCY2D TRAM2 AP2S1 NAGLU CDH23 SLC2A9 OR5D18 CD300LB ACBD3 SLC25A40 H2BC17 APOA1 ALOX5AP TRHDE H2AC6 NSMCE1 OR4S2 LHX5 TAS2R4 AP1S3 ACSM4 C14orf39 TOMM22 WFDC5 TBL2
PMM2 DMRT1 PROKR2 AIDA SNAP29 CENPT LOC100507656 COG4 A1BG MST1R PIN1 CACNA1H NACC2 NUDT19 PLEK2 GPATCH3 CNTD1 MRPL15 VPS18 NMNAT1 LGALS3BP IQCJ CDC25C TMEM192 EN1
ADAM30 VSX1 CXCR1 TIFAB C5AR1 GAB2 FHL2 LSM4 UCK2 KIF18B DCC MRPS24 DSG3 SAXO1 SPATA4 GTF2A1L CDCA3 NSA2 SCAND1 PADI4 HS3ST5 RRH CAVIN3 ZNRF4 REXO4
C12orf71 DDX3Y LOC100505478 IL9 SOCS7 ZFPM1 EXTL3 UBE2G2 TFPT MOG CDC25A VASH2 CHRNB4 PTGES3L RPS18 C8orf76 TNFSF10 IL20RB SLC35B1 STAM2 NAT10 MS4A3 SHC4 CENPH CLEC6A

Decreased expression (300):
HIP1 LONRF2 ZBTB41 FZD4 CDC14A EIF2AK4 NOVA1 RPGR ZNF280B TMTC3 DNAJC12 PDZRN4 FOXA3 SWT1 CLCN3 KCNJ9 CNPY1 RORB BRWD1 LRBA CNIH3 NEK9 RIC8B TLX1 RAB1B
DHRS1 UPP2 SLC25A42 SERTAD2 ODAD1 ITPR1 PRTG RASSF6 ATP1B2 ZFYVE27 TWNK NGF SNX33 SSBP2 SVIL CNNM2 CCDC83 SPATA17 MEF2A STXBP5L TAS2R7 STEAP3 LOC100129924 SPOCK3 PELO
TMEM132B KCNS2 ZFP36L1 GPR37 UBR1 TP53BP1 MMP20 SAMD7 ZZZ3 DPP4 PCDH10 BAZ2B ANXA11 PCDHGA1 DRP2 ETS2 ZNF426 PIGV PIRT HOXB1 ALB IMP3 STXBP4 ACLY LETMD1
ALDH4A1 CYP4V2 PLCL1 PLA2R1 CFAP206 IDH3G RWDD3 CALB2 DOCK4 ZDHHC9 RNF112 ADAM29 MYH2 CHCHD6 SLC19A3 TH OR5M3 MTX3 SHOX2 GALNT11 HSD17B2 DCTN6 RGMB ETFBKMT TBC1D9B
LINGO3 XKRX ENTHD1 IFNK TKTL2 LHCGR SYDE1 TMEM59 PNMT OR56A5 KCNC2 SPHKAP TTLL3 MEI4 PTF1A GOLGA7 CCDC175 OXA1L KLK5 KIAA0586 SPAG6 ABCA12 DSTYK CHAT SRPX
ADCY1 AMBN ZZEF1 ANO4 DCAF17 SESTD1 SYNPR RPS6KA5 FTCD ZNF341 SCARA5 BKGD TXNDC16 ARB2A VWC2L UBE2B FZD7 CHD5 DSC1 RET RNF7 RIMOC1 SMAD4 KCTD16 CNTN1
LSAMP SCAI KANSL1 PHKA1 EHHADH POU3F4 EBF1 DIPK2A GPD2 UGT2B7 GPR149 MGAT5 KIT FMO4 INSR FMN2 COG6 HMG20A ZFP37 PHF2 SFRP2 IGSF21 SLC25A31 ITGA10 TERF2IP
ZCCHC7 PKIA CNKSR3 CHRNB2 LRATD2 HTR2C IKZF5 STX3 B4GALNT3 SLC15A5 ARHGAP36 RABL6 ZFP2 LIM2 TSPAN14 BHLHE23 AP3M1 USP40 FAM120B SLAIN2 AGBL4 RNF207 OR4D5 UBAC1 CORIN
OR5AS1 MAPRE1 RAB5A FAM168B SRSF11 WNT5B CHRNA4 DNAJC8 SHBG OTOP2 TP73 TTC21B SGPP1 SLC35F4 ZNF287 VXN AKAP7 OR5H15 OGA SHPK CTC1 DCP1B PROSER1 SP4 CYP24A1
SLC15A1 MANEA SLITRK5 NDFIP1 WDR25 SH3GL2 CHMP5 AKR1B1 CDH11 UCP3 GFAP ZKSCAN3 GJA3 D2HGDH VPS33B C12orf56 MYO1H KANSL2 MGST1 SUCLA2 WWP1 TEX2 PIP5KL1 TBXT SLC5A3
APOE ODAD2 GRPEL2 CRYBB3 GOLGA4 ZCCHC24 RBP2 MBD3L1 LOC730159 CDC40 UBE2W KIF16B UTP25 CACNG2 KBTBD12 PPIL4 RGSL1 RAB11FIP2 NONO ADGRA3 FKBP6 PEBP4 THAP11 OTX1 NFATC4
ST6GALNAC6 GPR143 WNK2 FOXO3 FEZF1 MYLIP AKAP3 LAMA5 ENGASE RGS5 CDH2 CPSF6 SH3BGRL HRH4 TRIM66 KY RPL10 DCDC1 GRK4 SNTN FOXN1 ZMAT3 ARFIP1 ADD3 ZNF473
